# CPC020 HT29 6H-BRD-K38144109-10.0

Organism: Homo sapiens
Source: Enrichr library LINCS L1000 Chem Pert
Set type: genes differentially expressed after treatment with a drug or compound
Resource: https://clue.io/

Up-regulated or higher (21):
- AKR1C1 (aldo-keto reductase family 1 member C1)
- AMZ2 (archaelysin family metallopeptidase 2)
- ARHGAP28 (Rho GTPase activating protein 28)
- ASAP3 (ArfGAP with SH3 domain, ankyrin repeat and PH domain 3)
- BATF (basic leucine zipper ATF-like transcription factor)
- C5 (complement C5)
- CA12 (carbonic anhydrase 12)
- CACYBP (calcyclin binding protein)
- CASP10 (caspase 10)
- CASP6 (caspase 6)
- CCL25 (C-C motif chemokine ligand 25)
- CD6 (CD6 molecule)
- CIB2 (calcium and integrin binding family member 2)
- CPNE6 (copine 6)
- DENR (density regulated re-initiation and release factor)
- DSG2 (desmoglein 2)
- EP400 (E1A binding protein p400)
- NAXD (NAD(P)HX dehydratase)
- NOTCH1 (notch receptor 1)
- PHGDH (phosphoglycerate dehydrogenase)
- ZNF821 (zinc finger protein 821)

Down-regulated or lower (12):
CTSL DTNA NPAS2 PHKA1 REEP4 TAOK2 TCP11L1 TNFAIP8 USP15 WNT7A WSB2 XK
